GSE215132_2_v_3_ptpn2_mouse
Mus musculus (genes given as human orthologs), Harmonizome dataset RummaGEO Gene Perturbation Signatures

ifnî³ rgc retina ganglion cell injection wt optiv nerve injury vs cko rgc retina ganglion cell pbs injection ptpn2 ko optiv nerve injury (RummaGEO, )

Study: GSE215132
Link: https://rummageo.com/term-search?q=GSE215132
Set type: gene perturbation
Association: gene-gene perturbation associations by differential expression of genes across RNA-seq samples from NCBI GEO
Measurement: gene expression by RNA-seq

Decreased expression (37):
- ATG4A (autophagy related 4A cysteine peptidase)
- C16orf46 (chromosome 16 open reading frame 46)
- C1GALT1 (core 1 synthase, glycoprotein-N-acetylgalactosamine 3-beta-galactosyltransferase 1)
- CCDC57 (coiled-coil domain containing 57)
- CENPK (centromere protein K)
- CNTNAP4 (contactin associated protein family member 4)
- CPM (carboxypeptidase M)
- FBXL12 (F-box and leucine rich repeat protein 12)
- GABRB1 (gamma-aminobutyric acid type A receptor subunit beta1)
- GAS2L3 (growth arrest specific 2 like 3)
- GOT1 (glutamic-oxaloacetic transaminase 1)
- HDAC7 (histone deacetylase 7)
- HEG1 (heart development protein with EGF like domains 1)
- IGF1 (insulin like growth factor 1)
- INHBB (inhibin subunit beta B)
- KANK3 (KN motif and ankyrin repeat domains 3)
- MOK (MOK protein kinase)
- NBL1 (NBL1, DAN family BMP antagonist)
- NR1H3 (nuclear receptor subfamily 1 group H member 3)
- PGK1 (phosphoglycerate kinase 1)
- PLEKHG1 (pleckstrin homology and RhoGEF domain containing G1)
- PPP1R3C (protein phosphatase 1 regulatory subunit 3C)
- PRADC1 (protease associated domain containing 1)
- RGL3 (ral guanine nucleotide dissociation stimulator like 3)
- RNF183 (ring finger protein 183)
- SACK1H (scaffolding CK1 anchoring protein H)
- SHBG (sex hormone binding globulin)
- SOX6 (SRY-box transcription factor 6)
- SPA17 (sperm autoantigenic protein 17)
- TLCD2 (TLC domain containing 2)
- TPX2 (TPX2 microtubule nucleation factor)
- TRAPPC4 (trafficking protein particle complex subunit 4)
- TTLL13 (tubulin tyrosine ligase like 13)
- ZBTB18 (zinc finger and BTB domain containing 18)
- ZNF276 (zinc finger protein 276)
- ZNF384 (zinc finger protein 384)
- ZNF507 (zinc finger protein 507)
